Organism: Homo sapiens
Source: Enrichr library RNAseq Automatic GEO Signatures Human
Set type: genes differentially expressed between conditions of a GEO RNA-seq study

Up-regulated or higher (250):
LRIG3, BCAS1, COL12A1, ABHD3, CHMP7, NLGN4X, LEF1, ATP2A3, NAT1, CHI3L2, INSC, IQGAP1, LRRC66, DOCK5, PRRX2, MMP1, AC234582.1, DHDDS, DRAM1, DKK3, WNT5A, CACNA1E, ZDHHC3, SOCS6, MCTP1,
MMP10, GOLM1, CLMP, ANK1, PLPP7, SELENOT, DENND2D, PRDM8, PLAT, WIPF1, CASP7, TAX1BP3, ANTXR2, DAPP1, FBLN1, CSF3, PGCKA1, FDFT1, AMPH, PDZD2, SGCB, LAYN, MCPH1, CXCR2, PDE4D,
CAPZB, COL7A1, LXN, TENM4, VANGL1, GPR68, COL24A1, ETV6, TLL1, STS, OLFML2A, AFAP1L2, MAB21L2, CASP1, KITLG, GLTP, F2RL2, PTGER2, CHRNA3, ANXA1, HAPLN1, LCN2, MTF2, SH3BGRL3, SH2D4A,
ADTRP, GNAL, SLC25A48, CSF2RB, EGFLAM, MMP13, KCTD9, BNC2, PLAU, DOC2B, ASPHD2, IGHV2-26, PPP1R12B, PRKAR2B, ZNF189, CHN1, TP73, VWF, CSF2, FHIP2B, TWSG1, ME2, EHD4, C12orf57, CYP26B1,
SNPH, ZNF385D, RAB27B, ENTPD4, VAT1L, SDK1, LIMA1, NRCAM, SYNC, OXCT1, SGPP2, FCGBP, CADPS2, PITPNM3, CH17-60O17.7, PDE4B, SLC9A1, SPDEF, TPM1, FAM167A, IL13RA2, PDPN, LRRC8C, ABCA12, IL24,
CHD3, RNF145, IL11, RASGRP1, IGKV1-6, STIM2, ACBD5, RHOC, MYCN, COL9A2, AC069513.1, IGHV3-11, F3, STING1, FER1L6, CDC42SE1, S100B, PEAK1, VSTM5, LUZP1, SPARCL1, PML, BCAR3, TNIP3, CDCP1,
MRAP2, TRIM69, GRIK3, SFN, OR7E47P, SLC9A2, STK32B, SFRP2, DIO2, CSGALNACT1, IGHV3-43, IGHV1-69, RASD2, PCDH18, MMP2, UCN2, CAPZA1, WNT2, CAV1, NXPH3, SLC25A37, RAPGEF3, GMPPB, RAP1B, CTSK,
SLC6A14, TENM3, CASP10, PIK3R3, IGHV4-61, BRK1, EPHA4, NR3C2, LYST, BDKRB2, CXCL5, LRRN4CL, MXRA5, LMO4, SYNDIG1, TRPA1, SPATA18, MUC1, TMTC1, MFAP5, GSDMB, FRMD3, CARD16, AC233755.1, LRRC26,
KIF13B, SLITRK6, MBD2, SON, MDFIC, ITGB3, ELOVL4, XPO7, CSRP1, SLMAP, MAP3K6, CBR3, PARP3, SLC49A4, GLT8D2, LRRC15, CDKN2B, TNFSF13, SERTAD4, FAS, IGDCC4, TSPAN11, CCL13, DTX3L, PLPPR4,
MMP3, CHL1, CDYL2, NFKBIZ, MAGI3, P2RY14, FBN2, PTGS2, IL1B, TSPAN1, TOX, SAMD9, SLCO2A1, CKLF, RAP1A, SYTL1, HK1, PODNL1, NKX2-3, CXCL1, PDE1C, TVP23B, FHL5, RIMS3, RAB27A

Down-regulated or lower (250):
AADAC ABCC2 ABCG5 ABCG8 ABHD12 AC004967.7 AC009237.8 AC125232.1 ACMSD ACSM2B ACSM5 ACTR5 ADH1A AFMID AGT AGXT AIG1 AK4 AKR1C1 AKR1C4 ALB ALDH8A1 ALG9 AMBP APCS
APOA1 APOA2 APOB APOC1 APOC1P1 APOC2 APOC4-APOC2 APOE APOM ARHGAP4 ART4 AS3MT ASGR2 ATAD3C AXIN1 AZGP1P1 BCAS4 BCL2L1 BPHL C6 CCL16 CDADC1 CDH2 CELP CELSR3
CEP250 CHST13 CLCN7 CLDN10 COLEC10 COLEC11 CPN1 CPN2 CRP CTNNBL1 CTXND1 CYP1A2 CYP2B6 CYP2C8 CYP4A11 CYP4F2 CYP8B1 DDAH2 DDX27 DECR2 DNASE1 DNMT3A DUS3L EBPL EFHD1
EFNA1 ENTPD6 ETNK2 EVA1A F10 F11 F2 F5 F7 FADS3 FAM3A FCGRT FCN3 FGA FGB FGG FGL1 FMO3 FNDC5 FTCD GAS2 GC GDPD5 GID8 GJB1
GJC3 GMEB2 GRB7 GTF2F2 GTF3A HABP2 HAMP HDAC6 HNF4A HNRNPA1L2 HOGA1 HP HSD17B13 HSFX2 IFT46 IGFBP1 IGSF23 INHBE ITIH2 ITIH3 ITIH4 ITPKC IZUMO2 KDM5D KRT18P41
LBP LHFPL3 LHX2 LIPC LPA LRRC34 LUC7L MAB21L4 MASP2 MAT1A MEST MOGAT3 MPZL3 MRPS31 MRPS31P5 MSH5 MST1 MST1L MST1P2 MTTP MYO15B NAPB NAT9 NCK2 NEK3
NEK5 NELFCD NFRKB NGFR NLGN4Y NR1H4 NR1I3 NT5C3B NUFIP1 OIT3 ORM1 OSGIN1 PABPC1L PAH PCED1A PCIF1 PEX16 PGS1 PHF8 PHKA2 PHLDB3 PIPOX PKLR PLA2G12B PLAG1
PLGLB2 POLR1D PON3 POU4F1 PRAP1 PRG4 PROC PRPF6 PRSS33 PRSS35 PTH1R R3HDML RAB11FIP3 RARA RBP4 RDH12 RFNG RGN RP11-163O19.8 RP13-512J5.1 SCTR SEPHS2 SERP2 SERPINA10 SERPINA3
SERPINA4 SERPINA6 SERPIND1 SERPINF2 SLC10A1 SLC22A1 SLC22A3 SLC25A18 SLC25A47 SLC27A5 SLC37A4 SLC38A3 SLC47A1 SLC7A9 SPP2 SPRYD7 STAT5B SUPT20H TAFAZZIN TCF7L1 TF TKFC TMEM132E TMEM176A TMPRSS6
TMPRSS9 TNRC18 TPTE2P5 TTLL2 TTR TUFT1 UBOX5 UCKL1 UGT1A9 UNKL UPB1 URAHP USP36 USPL1 VARS2 VEGFA VTN VWCE ZBTB10 ZDHHC9 ZFAND2A ZGPAT ZNF202 ZNF337 ZNF681

Gene list: Metastases Stiffness Improves Outcome GSE145429 1
Study: GSE145429
